Gene set: Pentoxifylline_LS 180
Species: Homo sapiens
Database: Harmonizome dataset Tahoe Therapeutics Tahoe 100M Perturbation Atlas
Description: Pentoxifylline perturbation in LS 180 cell line (Tahoe Therapeutics)
Set type: drug perturbation
Association: gene-drug perturbation associations by differential expression of gene following drug perturbation
Measurement: gene expression by RNA-seq

Increased expression (100):
FTH1, TNS4, GPRC5A, NDRG1, LOC112694756, PHLDA1, RNF43, PKM, AREG, SLC2A1, MUC5AC, AGRN, VEGFA, ONECUT3, LENG8, ITGB4, RBCK1, LOC102724023, EPHA2, MKNK2, EEF1A1, MYO1E, MUC5B, VDR, CTNND1,
PLAUR, MT2A, TGFBR2, MINK1, PRSS3, MUC6, SLC6A20, NR4A2, LAMA5, DUSP4, NR4A1, RPL9, RPS2, CDH17, MT1X, TOM1L2, SLCO4A1, PTCH1, B3GNT5, SERPINB1, PLXNB2, SHB, APLP2, TNRC18, SPRED2,
ABHD2, VIM, BCL9L, NOSTRIN, ZNF703, TMEM45B, CDK5RAP3, ETV4, ESYT2, CMIP, PRELID2, CLDN4, ZFP36, ITGA2, MUC3B, EEF1G, ITGB5, ATP1A4, JAG1, MCL1, FTL, TMEM259, DPY19L1, CDK19, TMTC2,
CYP2S1, KDM4B, IL20RA, MNT, WNK1, RBM25, CLSTN1, VMP1, SCNN1A, ACIN1, AXIN2, MIDEAS, GAK, ATN1, PGAM4, FZD5, NCOR2, PDE10A, DLGAP4, RNASE12, EPS8L3, FOSL2, CYP3A5, LONP1, FAF2

Decreased expression (100):
NPSR1, PTMA, HSPA5, NALF1, HSP90B1, GMDS, TMSB10, GPHN, ALCAM, ATP1B1, KRT18, PTPRK, ITGA6, BCAT1, GRIN2B, PIGR, HSP90AB1, GFPT1, HSPD1, AHNAK, EZR, TTC3, ANXA2, CANX, EPCAM,
GOLGA4, DSPP, AGR2, ITPR2, GREB1L, RNF217, SCD, EHBP1, ZFAND3, SPTBN1, PDE4D, IARS1, MBNL2, HNRNPU, DSG2, AGAP1, FUT8, GCC2, MLEC, PARD3, LRBA, YWHAZ, APBB2, MECOM, SLC12A2,
MDM2, TPT1, TPM4, NCOR1, MED13L, ENO1, SLC35F3, PGK1, TFRC, ANXA1, KRT8, NFIA, LMO7, MAML2, LDHA, EMP1, NPM1, CDC42BPA, HSPA9, PPARG, BAZ2B, RAB1A, MSI2, KIF5B, MON2,
FNBP1L, FRMD5, AHR, LPP, LCORL, ASCC3, NRXN3, S100A6, MAML3, MTHFD1L, CASK, VCL, SYNE2, ACTG1, CD55, HNRNPA2B1, CCNY, TAS2R14, RPS6KA5, ANKRD17, SLCO1B3, HDLBP, PDIA3, ARF1, CTBP2
